CPC019 HT29 6H-BRD-K45253154-10.0
Homo sapiens, Enrichr library LINCS L1000 Chem Pert

Set type: genes differentially expressed after treatment with a drug or compound
Resource: https://clue.io/

Up-regulated or higher (20):
- ETF1 (eukaryotic translation termination factor 1)
- PLEKHH3 (pleckstrin homology, MyTH4 and FERM domain containing H3)
- FBXO11 (F-box protein 11)
- ACTL7A (actin like 7A)
- CDC14B (cell division cycle 14B)
- HLTF (helicase like transcription factor)
- EPRS1 (glutamyl-prolyl-tRNA synthetase 1)
- GAPDH (glyceraldehyde-3-phosphate dehydrogenase)
- OR10J1 (olfactory receptor family 10 subfamily J member 1)
- NOSIP (nitric oxide synthase interacting protein)
- HLF (HLF transcription factor, PAR bZIP family member)
- CA14 (carbonic anhydrase 14)
- ALDH3B1 (aldehyde dehydrogenase 3 family member B1)
- CBLL1 (Cbl proto-oncogene like 1)
- DHRS2 (dehydrogenase/reductase 2)
- ATF4 (activating transcription factor 4)
- DSG2 (desmoglein 2)
- LPCAT4 (lysophosphatidylcholine acyltransferase 4)
- HBS1L (HBS1 like translational GTPase)
- NOTCH1 (notch receptor 1)

Down-regulated or lower (6):
- AASS (aminoadipate-semialdehyde synthase)
- COL16A1 (collagen type XVI alpha 1 chain)
- KDM5B (lysine demethylase 5B)
- MAU2 (MAU2 sister chromatid cohesion factor)
- PTN (pleiotrophin)
- SH3BP5 (SH3 domain binding protein 5)
